Set: BRD-K08799216_pelitinib_BT20_24_h_1.11_um
Species: Homo sapiens
Database: Harmonizome dataset LINCS L1000 CMAP Signatures of Differentially Expressed Genes for Small Molecules
Set type: small molecule perturbation
Association: gene-small molecule associations by differential expression of gene following small molecule perturbation
Measurement: gene expression by L1000 assay

Increased expression (31):
1060P11.3, AARS1, ABHD4, AZU1, CAMP, CCPG1, CFB, CTH, CXADR, ELANE, FCGR3B, GABRP, GLUL, GUSBP11, HCAR3, HMOX1, HSPA1A, KDM3A, LCN2, LTF, MME, MMP7, MNAT1, MSMB, MYBPC1,
PIR, PSAT1, PYCARD, S100A12, TCFL5, TSC22D3

Decreased expression (31):
IGF2BP3, GAL, SPON1, GPX3, CCNE2, HOXB7, TUBB2A, SERPINE2, CTNNAL1, ADGRF5, IER3, MCM4, EGR1, CRABP1, SPTBN1, NPTX2, TLCD3A, PHLDA2, SPINK2, AREG, CDC25A, VCAN, FOSL1, GSTM3, CAV2,
ADORA2B, CTSZ, NID1, PCOLCE, TBX2, IGFBP4
